# tretinoin

Organism: Homo sapiens
Source: DSigDB
Evidence: expression signature from Connectivity Map microarrays

Down in HL60 cells (69):
- PSAT1 (phosphoserine aminotransferase 1)
- CHST2 (carbohydrate sulfotransferase 2)
- RLIG1 (RNA 5'-phosphate and 3'-OH ligase 1)
- ANXA8L1 (annexin A8 like 1)
- CCND2 (cyclin D2)
- ANKRD28 (ankyrin repeat domain 28)
- NOP16 (NOP16 nucleolar protein)
- PPAT (phosphoribosyl pyrophosphate amidotransferase)
- MRTO4 (MRT4 homolog, ribosome maturation factor)
- BATF3 (basic leucine zipper ATF-like transcription factor 3)
- KCNN2 (potassium calcium-activated channel subfamily N member 2)
- IFT57 (intraflagellar transport 57)
- NAV3 (neuron navigator 3)
- IL1R2 (interleukin 1 receptor type 2)
- TNFRSF21 (TNF receptor superfamily member 21)
- WT1 (WT1 transcription factor)
- BCL11A (BCL11 transcription factor A)
- ERLIN1 (ER lipid raft associated 1)
- CHAC1 (ChaC glutathione specific gamma-glutamylcyclotransferase 1)
- GATA2 (GATA binding protein 2)
- PUS7 (pseudouridine synthase 7)
- TLE1 (TLE family member 1, transcriptional corepressor)
- CLEC5A (C-type lectin domain containing 5A)
- TWNK (twinkle mtDNA helicase)
- CTPS1 (CTP synthase 1)
- WDR3 (WD repeat domain 3)
- CA2 (carbonic anhydrase 2)
- ESF1 (ESF1 nucleolar pre-rRNA processing protein)
- RIOX2 (ribosomal oxygenase 2)
- EMP1 (epithelial membrane protein 1)
- HGF (hepatocyte growth factor)
- SLC39A14 (solute carrier family 39 member 14)
- MICAL2 (microtubule associated monooxygenase, calponin and LIM domain containing 2)
- TERT (telomerase reverse transcriptase)
- CITED2 (Cbp/p300 interacting transactivator with ED-rich tail 2)
- SLC16A1 (solute carrier family 16 member 1)
- ADSS2 (adenylosuccinate synthase 2)
- RBFA (ribosome binding factor A)
- TARP (TCR gamma alternate reading frame protein)
- DDX21 (DExD-box helicase 21)
- GNL3 (G protein nucleolar 3)
- SERPINB10 (serpin family B member 10)
- OLIG2 (oligodendrocyte transcription factor 2)
- ADGRA3 (adhesion G protein-coupled receptor A3)
- PALM2AKAP2 (PALM2 and AKAP2 fusion)
- PTX3 (pentraxin 3)
- PNO1 (partner of NOB1 homolog)
- SACS (sacsin molecular chaperone)
- PTGER4 (prostaglandin E receptor 4)
- CCDC86 (coiled-coil domain containing 86)
- BCL2 (BCL2 apoptosis regulator)
- MYC (MYC proto-oncogene, bHLH transcription factor)
- SLC7A5 (solute carrier family 7 member 5)
- ANXA8 (annexin A8)
- RRS1 (regulator of ribosome synthesis 1)
- ARID5B (AT-rich interaction domain 5B)
- TRGC2 (T cell receptor gamma constant 2)
- DLX2 (distal-less homeobox 2)
- CCDC85B (coiled-coil domain containing 85B)
- CD69 (CD69 molecule)
- MYB (MYB proto-oncogene, transcription factor)
- NIP7 (nucleolar pre-rRNA processing protein NIP7)
- OPN3 (opsin 3)
- SLC35F2 (solute carrier family 35 member F2)
- SNORD19B (small nucleolar RNA, C/D box 19B)
- FYN (FYN proto-oncogene, Src family tyrosine kinase)
- MAT2A (methionine adenosyltransferase 2A)
- EIF3B (eukaryotic translation initiation factor 3 subunit B)
- SDC2 (syndecan 2)

Up in HL60 cells (241):
FBP1, SH2D3C, BTG2, IER3, MX2, PPARD, SOBP, CCR2, NDRG1, ABCA1, INAVA, BCL7B, CXCR4, NCF1, MAFB, ITGA5, SLC5A3, KRCC1, NUP210, NOTCH2, CCL2, ORM1, FGF9, NEDD9, APBB1IP,
LBR, TANK, LCP2, HOXA1, ACSL3, SLC16A7, CD1D, IFI30, FUCA1, GRN, SAXO6, PLIN2, TMEM156, RIT1, COL4A2, ACSL1, SERPINB1, LILRB2, TREM1, PSTPIP2, ADORA2A, LSP1, RUNX3, FGR, EIF1B,
MEGF9, TRAF3IP3, ITGAM, PICALM, NCF1B, GBE1, PPFIA4, PALLD, PKN1, SPECC1L-ADORA2A, PLOD2, APLP2, CYTH4, TNS1, SLC2A3, OLAH, CEBPE, SLC44A1, STX11, RAB31, CCNG2, UPB1, RHOQ, PMAIP1, ALOX5AP,
PGD, S100A9, TNFAIP2, BHLHE40, BCL3, STK38L, LIMS1, SLC2A5, SNTB1, SYNJ1, HPD, P2RX1, MIR124-1HG, PDLIM5, CEBPB, IKBKE, CTSD, VSIG4, ARHGEF3, TGM2, SKAP2, CASP7, CD38, DHRS3, ANGEL1,
SQSTM1, BNIP3L, CCL23, AHR, VOPP1, SMOX, DDIT4, GAS7, PLEKHO1, DAPK1, POR, HIF1A, CD86, TPCN1, POLD4, LYN, CEP72, ITGB7, CFP, KIAA0513, HCAR3, SOAT1, CASP9, SAT1, ARHGAP12,
FLOT1, NAGK, TNFAIP6, ANGPTL4, PRKCB, PIK3R2, IFNAR2, RAB20, MAN1A1, ENDOD1, SEL1L3, SLA, LIF, MYBPH, THEMIS2, CCRL2, EFNB2, EXPH5, TIMP1, RCAN1, ELF4, NHERF1, DUSP6, MAFF, JARID2,
GCLM, PPP1R16B, PHC2, SMPDL3A, MYOF, CD300A, CYP1B1, ADM, PHLDA1, MILR1, GABARAPL3, STX1A, B4GALT5, CHI3L1, SEMA6B, SLC2A14, BNIP3, PTGES, CPD, ID1, PLCB2, NTSR1, MIR124-1, RHOBTB3, ZCCHC24,
AIM2, AGO1, BAG3, IL10RA, MLXIPL, HIPK2, TBL2, ENPP2, GALNT12, LAMB3, ASRGL1, KCTD12, HPCAL1, NCF1C, PECAM1, TMT1A, ICAM1, FCMR, RETREG1, CLMN, PIK3CG, TNFRSF1B, CCR1, PLEK, TMEM135,
CYP26A1, CCL20, SMAD3, BCL6, HAL, SAMHD1, SP100, CREG1, CD55, G0S2, HBEGF, CKB, ARG1, UPP1, FLNB, LGALS8, ORM2, PTGS1, PRKCH, TRIB1, NCOA3, ITGB5, ADD3, BCL2A1, PSAP,
NFE2, DNAJB12, MARCKSL1, NRIP1, CTSB, THBS1, SLC23A2, TTLL4, LILRA5, HOXA5, IRF1, FAM13A, ITGA6, GABARAPL1, TRIM38, NINJ1

Down in MCF7 cells (14):
- KANK2 (KN motif and ankyrin repeat domains 2)
- ARL4A (ARF like GTPase 4A)
- RHOB (ras homolog family member B)
- PDGFA (platelet derived growth factor subunit A)
- TACC1 (transforming acidic coiled-coil containing protein 1)
- THBS1 (thrombospondin 1)
- ST6GALNAC2 (ST6 N-acetylgalactosaminide alpha-2,6-sialyltransferase 2)
- EGR3 (early growth response 3)
- ARID5B (AT-rich interaction domain 5B)
- BRINP3 (BMP/retinoic acid inducible neural specific 3)
- SLC6A14 (solute carrier family 6 member 14)
- GAS2L1 (growth arrest specific 2 like 1)
- VAV3 (vav guanine nucleotide exchange factor 3)
- C3orf52 (chromosome 3 open reading frame 52)

Up in MCF7 cells (95):
- ABCC3 (ATP binding cassette subfamily C member 3)
- AKR1C1 (aldo-keto reductase family 1 member C1)
- AKR1C2 (aldo-keto reductase family 1 member C2)
- AKR1C3 (aldo-keto reductase family 1 member C3)
- ALDH1A3 (aldehyde dehydrogenase 1 family member A3)
- AOX1 (aldehyde oxidase 1)
- ARRB1 (arrestin beta 1)
- BCL3 (BCL3 transcription coactivator)
- BDKRB2 (bradykinin receptor B2)
- BTG2 (BTG anti-proliferation factor 2)
- CA12 (carbonic anhydrase 12)
- CDH5 (cadherin 5)
- CLMN (calmin)
- CRISPLD2 (cysteine rich secretory protein LCCL domain containing 2)
- CSTA (cystatin A)
- CYP26A1 (cytochrome P450 family 26 subfamily A member 1)
- CYP26B1 (cytochrome P450 family 26 subfamily B member 1)
- DDIT4 (DNA damage inducible transcript 4)
- DEGS1 (delta 4-desaturase, sphingolipid 1)
- DHRS3 (dehydrogenase/reductase 3)
- DLX2 (distal-less homeobox 2)
- DOP1B (DOP1 leucine zipper like protein B)
- DUSP4 (dual specificity phosphatase 4)
- DYRK2 (dual specificity tyrosine phosphorylation regulated kinase 2)
- ELF3 (E74 like ETS transcription factor 3)
- EPAS1 (endothelial PAS domain protein 1)
- EPB41L1 (erythrocyte membrane protein band 4.1 like 1)
- FAM174B (family with sequence similarity 174 member B)
- FAM30A (family with sequence similarity 30 member A)
- FIRRM (FIGNL1 interacting regulator of recombination and mitosis)
- FZD5 (frizzled class receptor 5)
- GCLM (glutamate-cysteine ligase modifier subunit)
- GDF15 (growth differentiation factor 15)
- GDPD5 (glycerophosphodiester phosphodiesterase domain containing 5)
- GPRC5A (G protein-coupled receptor class C group 5 member A)
- HCAR3 (hydroxycarboxylic acid receptor 3)
- HHEX (hematopoietically expressed homeobox)
- HMOX1 (heme oxygenase 1)
- HOXA1 (homeobox A1)
- HOXA4 (homeobox A4)
- HOXA5 (homeobox A5)
- HOXC13 (homeobox C13)
- ID1 (inhibitor of DNA binding 1)
- IGFBP3 (insulin like growth factor binding protein 3)
- IRF1 (interferon regulatory factor 1)
- ITPR1 (inositol 1,4,5-trisphosphate receptor type 1)
- KAZN (kazrin, periplakin interacting protein)
- KLK6 (kallikrein related peptidase 6)
- LAMA3 (laminin subunit alpha 3)
- LOC100652777 (group 10 secretory phospholipase A2)
- MAB21L4 (mab-21 like 4)
- MICAL2 (microtubule associated monooxygenase, calponin and LIM domain containing 2)
- MYO18A (myosin XVIIIA)
- NANS (N-acetylneuraminate synthase)
- NAV2 (neuron navigator 2)
- NPL (N-acetylneuraminate pyruvate lyase)
- OPN3 (opsin 3)
- PBX1 (PBX homeobox 1)
- PFKFB3 (6-phosphofructo-2-kinase/fructose-2,6-biphosphatase 3)
- PHLDA1 (pleckstrin homology like domain family A member 1)
- PLA2G10 (phospholipase A2 group X)
- PRKCD (protein kinase C delta)
- PRMT2IP (PRMT2 interacting protein)
- PRR5 (proline rich 5)
- PSME4 (proteasome activator subunit 4)
- PTGES (prostaglandin E synthase)
- PTGS1 (prostaglandin-endoperoxide synthase 1)
- RAP1GAP (RAP1 GTPase activating protein)
- RET (ret proto-oncogene)
- RGS16 (regulator of G protein signaling 16)
- RGS2 (regulator of G protein signaling 2)
- S100P (S100 calcium binding protein P)
- SCNN1A (sodium channel epithelial 1 subunit alpha)
- SERPINA3 (serpin family A member 3)
- SGPP1 (sphingosine-1-phosphate phosphatase 1)
- SIK1 (salt inducible kinase 1)
- SKAP2 (src kinase associated phosphoprotein 2)
- SLC22A4 (solute carrier family 22 member 4)
- SLC22A5 (solute carrier family 22 member 5)
- SLC7A11 (solute carrier family 7 member 11)
- SMAD3 (SMAD family member 3)
- SOX9 (SRY-box transcription factor 9)
- ST3GAL4 (ST3 beta-galactoside alpha-2,3-sialyltransferase 4)
- TGFBI (transforming growth factor beta induced)
- TMPRSS2 (transmembrane serine protease 2)
- TMPRSS4 (transmembrane serine protease 4)
- TNFAIP2 (TNF alpha induced protein 2)
- TRIM16 (tripartite motif containing 16)
- TRIM2 (tripartite motif containing 2)
- TRIM31 (tripartite motif containing 31)
- TSC22D3 (TSC22 domain family member 3)
- TSKU (tsukushi, small leucine rich proteoglycan)
- TXNRD1 (thioredoxin reductase 1)
- ZKSCAN1 (zinc finger with KRAB and SCAN domains 1)
- ZNF710 (zinc finger protein 710)

Down in PC3 cells (4):
COL5A2, CXCL1, F2R, RAD23B

Up in PC3 cells (3):
ANGPTL4, IGFBP3, HMOX1
